vitamin a rattus norvegicus gpl85 gds238 chdir
Rattus norvegicus, Enrichr library Drug Perturbations from GEO 2014

Study: GDS238
Set type: genes differentially expressed after treatment with a drug or compound
Resource: http://www.ncbi.nlm.nih.gov/geo/

Up-regulated or higher (54):
- AA892832
- Acly (ATP citrate lyase)
- Ahnak (AHNAK nucleoprotein)
- Anxa1 (annexin A1)
- Anxa2 (annexin A2)
- Apoe (apolipoprotein E)
- Cdc42 (cell division cycle 42)
- Col1a1 (collagen type I alpha 1 chain)
- Col1a2 (collagen type I alpha 2 chain)
- Col5a2 (collagen type V alpha 2 chain)
- Cox6a1 (cytochrome c oxidase subunit 6A1)
- Cox8a (cytochrome c oxidase subunit 8A)
- Cst3 (cystatin C)
- Dcn (decorin)
- Egr1 (early growth response 1)
- Hspa8 (heat shock protein family A (Hsp70) member 8)
- Ivd (isovaleryl-CoA dehydrogenase)
- Krt14 (keratin 14)
- Krt34 (keratin 34)
- Krt5 (keratin 5)
- LOC100363434
- Lox (lysyl oxidase)
- Lum (lumican)
- mt-Co3 (cytochrome c oxidase III, mitochondrial)
- mt-Cytb (cytochrome b, mitochondrial)
- mt-Nd1 (NADH dehydrogenase 1, mitochondrial)
- mt-Nd2 (NADH dehydrogenase 2, mitochondrial)
- Myl6b (myosin light chain 6B)
- Npm1 (nucleophosmin 1)
- Pabpc4 (poly(A) binding protein, cytoplasmic 4)
- Pomp (proteasome maturation protein)
- Ppp1cb (protein phosphatase 1 catalytic subunit beta)
- Psap (prosaposin)
- Rpl23 (ribosomal protein L23)
- Rpl26 (ribosomal protein L26)
- Rpl27 (ribosomal protein L27)
- Rpl27a (ribosomal protein L27A)
- Rpl30 (ribosomal protein L30)
- Rpl32-ps3 (ribosomal protein L32, pseudogene 3)
- Rpl41 (ribosomal protein L41)
- Rpl9 (ribosomal protein L9)
- Rplp2 (ribosomal protein lateral stalk subunit P2)
- Rps12 (ribosomal protein S12)
- Rps16 (ribosomal protein S16)
- Rps25 (ribosomal protein s25)
- Rps3 (ribosomal protein S3)
- Rps4x (ribosomal protein S4, X-linked)
- S100a10 (S100 calcium binding protein A10)
- S100a4 (S100 calcium-binding protein A4)
- Serpinh1 (serpin family H member 1)
- Slc8a1 (solute carrier family 8 member A1)
- Sparc (secreted protein acidic and cysteine rich)
- Tpm1 (tropomyosin 1)
- Vim (vimentin)

Down-regulated or lower (75):
- AA800750
- AA893493
- Acta1 (actin, alpha 1, skeletal muscle)
- Actb (actin, beta)
- Actc1 (actin, alpha, cardiac muscle 1)
- Actg1 (actin, gamma 1)
- AI014135
- Aldoa (aldolase, fructose-bisphosphate A)
- Atp2a1 (ATPase sarcoplasmic/endoplasmic reticulum Ca2+ transporting 1)
- Atp5f1e (ATP synthase F1 subunit epsilon)
- Calr (calreticulin)
- Cd9 (CD9 molecule)
- Ckb (creatine kinase B)
- Ckm (creatine kinase, M-type)
- Crp (C-reactive protein)
- Dbi (diazepam binding inhibitor, acyl-CoA binding protein)
- Edf1 (endothelial differentiation-related factor 1)
- Eef2 (eukaryotic translation elongation factor 2)
- Eno1 (enolase 1)
- Gapdh (glyceraldehyde-3-phosphate dehydrogenase)
- Grina (glutamate ionotropic receptor NMDA type subunit associated protein 1)
- H19 (H19 imprinted maternally expressed transcript)
- H3f3b (H3.3 histone B)
- Hba-a2 (hemoglobin alpha, adult chain 2)
- Hbb-b1 (hemoglobin, beta adult major chain)
- Hsp90ab1 (heat shock protein 90 alpha family class B member 1)
- Hspb1 (heat shock protein family B (small) member 1)
- Jup (junction plakoglobin)
- Krt10 (keratin 10)
- Krtap1-5 (keratin associated protein 1-5)
- Ldha (lactate dehydrogenase A)
- Lgals7 (galectin 7)
- Rps2-ps44 (ribosomal protein S2, pseudogene 44)
- LOC100361259 (60S ribosomal protein L13-like)
- Rps18l5 (ribosomal protein S18-like 5)
- LOC100363106
- LOC100366233
- LOC501503 (nucleic acid binding protein 5)
- LOC681517
- M13100
- mt-Atp6 (ATP synthase 6, mitochondrial)
- mt-Co1 (cytochrome c oxidase I, mitochondrial)
- mt-Nd4 (NADH dehydrogenase 4, mitochondrial)
- Myl1 (myosin, light chain 1)
- Myl11 (myosin light chain 11)
- Oaz1 (ornithine decarboxylase antizyme 1)
- Padi3 (peptidyl arginine deiminase 3)
- Pfn1 (profilin 1)
- Pkm (pyruvate kinase M1/2)
- Ptov1 (PTOV1, extended AT-hook containing adaptor protein)
- Pvalb (parvalbumin)
- Pygm (glycogen phosphorylase, muscle associated)
- Rab11fip3 (RAB11 family interacting protein 3)
- Rpl8l1 (ribosomal protein L8 like 1)
- Rpl12 (ribosomal protein L12)
- Rpl18a (ribosomal protein L18A)
- Rpl19 (ribosomal protein L19)
- Rpl21 (ribosomal protein L21)
- Rpl28 (ribosomal protein L28)
- Rpl29 (ribosomal protein L29)
- Rpl6 (ribosomal protein L6)
- Rpl8 (ribosomal protein L8)
- Rplp0 (ribosomal protein lateral stalk subunit P0)
- Rps10 (ribosomal protein S10)
- Rps29 (ribosomal protein S29)
- Rps5 (ribosomal protein S5)
- Rps8 (ribosomal protein S8)
- Rpsa (ribosomal protein SA)
- Scd (stearoyl-CoA desaturase)
- Tecr (trans-2,3-enoyl-CoA reductase)
- Tmsb4x (thymosin beta 4, X-linked)
- Tnnt3 (troponin T3, fast skeletal type)
- Tuba1b (tubulin, alpha 1B)
- Tubb5 (tubulin, beta 5 class I)
- X05472
